Organism: Homo sapiens
Source: Enrichr library RNAseq Automatic GEO Signatures Human
Set type: genes differentially expressed between conditions of a GEO RNA-seq study

Up-regulated or higher (250):
ABL2, ACBD3, ADNP2, AJUBA, AKAP12, AKIRIN1, AMOTL2, ANKRD1, AP5Z1, AREG, ARF6, ARID5B, ARL8B, ARMCX3, ASB1, ATF3, ATP6V1B2, ATP6V1C1, ATP6V1D, BASP1, BCLAF1, BHLHE41, BIRC2, BLOC1S2, BMI1,
BPTF, BRAF, BTG1, C1orf52, C1orf56, CAVIN1, CD274, CD2BP2, CDKN1A, CEBPG, CHD2, CHTOP, CIRSR, CLIP1, CLIP4, CLTC, COQ10B, CORO1C, COX19, CREBBP, CREBRF, CSRNP1, CWC22, CXADR, CYLD,
CYP1B1, DAAM1, DCLK1, DDIT3, DDX21, DLC1, DRAM1, DUSP8, EFNB2, EGR1, EID2, EIF1, EIF2S2, EIF5, ELF1, ELL2, EMC3-AS1, EPC1, ERVK3-1, ETF1, EXOSC6, FAF2, FAM133B, FAM168B, FCF1,
FJX1, FLCN, FLRT2, FNIP1, FOSL1, FOSL2, GABARAPL1, GADD45B, GDF15, GGNBP2, GLIS2, GLP2R, GNPDA1, GOT1, GPATCH4, H3-3B, HCCS, HDAC5, HERC4, HES1, HNRNPU, HOMER1, HRH1, IER2, IER3,
IER5, IGF2BP2, ING3, INPP1, INSL4, IST1, JMJD1C, JUN, KDM5B, KLF6, KRT80, LATS2, LINC02693, LITAF, LLPH, LRIF1, MAP1LC3B, MARCKS, MCL1, MDM2, MDM4, MFAP1, MIER1, MITF, MSL2,
MXD1, MYO5B, MYPN, NEU1, NFE2L2, NFKB1, NFKBIA, NFKBIB, NOC3L, NR3C1, NSRP1, NUFIP2, ODC1, OGA, OSER1, PAFAH1B1, PBDC1, PCF11, PDRG1, PEA15, PGRMC2, PHF20L1, PHLDA1, PHLDA2, PHLDA3,
PI4K2A, PLCB4, PMEPA1, PNMA8A, PPIL4, PPM1D, PPP1R10, PPP1R15A, PPP2CA, PPP2R2A, PRPF38A, PRPF38B, PTEN, PTP4A1, QKI, RAB14, RAB30, RAB3GAP2, RAB7A, RAE1, RAPGEF2, RBM33, RBM39, RBM8A, RBMS2,
RCAN1, REL, RIOK3, RNMT, RP9, RRAGC, RSRC2, RUNX1, RYBP, S100A2, SAMD4A, SARNP, SDC4, SEMA3A, SERTAD1, SERTAD2, SERTAD4, SHOX, SLC30A1, SLC35A2, SLC3A2, SNAPC1, SNX11, SON, SPX,
SQSTM1, SREK1, SRGAP1, SRSF11, STAT1, STC2, STXBP6, SYNE1, TAOK1, TBX3, TCEAL9, TES, TFPI2, TM9SF3, TMEM200C, TNFRSF10B, TNRC6C, TOMM34, TOPORS, TP53RK, TRA2A, TRA2B, TRIML2, TRIO, TRIP11,
TSC22D1, TSC22D2, TUFT1, TXNIP, UBE2D3, UBE2H, UBE2Q1, UGCG, UPP1, USP22, USP36, USP53, VAPA, WAC, WDR43, WHAMM, YTHDC1, YTHDF3, YWHAZ, ZBTB43, ZC3H11A, ZEB2, ZFP91, ZNF207, ZNF557

Down-regulated or lower (250):
ABCG2, ACLY, ACTN4, ADAM23, ADSL, AK4, AKR1B10, AKR1C1, AKR1C2, AKR1C3, ALDH7A1, ANK3, ANTXR1, APLN, ARL4D, ARPC1B, ARPC5, ASPH, ASPM, B4GALNT1, BAIAP3, BEX3, BRD3, BRI3BP, C1GALT1C1,
CA12, CACYBP, CADPS2, CALM1, CAMLG, CAPN12, CASKIN1, CAVIN2, CBX2, CCT5, CD24, CD44, CDC6, CDCA7, CDCA7L, CDH11, CDT1, CENPF, CENPU, CFL1, CHD4, CKAP2L, CKAP4, CLNS1A, CLSPN,
COL5A2, COL8A1, CPNE3, CRTAP, DARS2, DDIT4, DDX54, DMAC1, DNASE1, DND1, DNMT1, DOC2B, DPYSL2, DROSHA, DSN1, DUT, EFEMP1, EIF3K, ELOVL6, EMP2, EPB41L1, ERAP1, EXO1, FABP5, FAM114A1,
FDFT1, FGF13, FKBP4, FOXC1, FSTL1, G6PD, GASK1B, GCLM, GCSH, GGCX, GLRX, GLRX5, GNAI2, GPRIN3, GPX8, GRAMD1B, GREM2, GRIP2, GSTO1, HADH, HDDC3, HEG1, HES7, HIBCH, HINT1,
HJURP, HSP90AA1, HSP90AB1, HSPA8, HTRA2, IDH1, INSIG1, ITGB5, IVNS1ABP, JDP2, JMJD4, KIF14, KIF20A, KRT19, LAMA5, LAPTM4B, LGR4, LRP8, MACF1, MAGED1, MAP1B, MAP7, MAT2A, MCM4, MCUB,
MGST2, MIMS2, MKI67, MLLT11, MLPH, MMACHC, MND1, MNS1, MRPL17, MRPS27, MSN, MT-ATP6, MT-CO3, MT-ND4L, MTAP, MXI1, NADK2, NAMPT, NASP, NDUFB10, NEFL, NEK6, NETO2, NFIA, NIBAN2,
NIT2, NOTCH3, NPRL3, NRCAM, NUCB2, NUF2, NUTF2, NXPE3, OAS3, P3H4, PAGR1, PAK3, PARP1, PBK, PBX1, PCLAF, PDHB, PDK1, PGD, PGP, PHB1, PIGL, PIMREG, PKMYT1, PLAAT3,
PLP2, POLR3G, PRDX1, PRELID1, PRKD3, PROCR, PRR13, PRR5L, PRXL2A, PSAT1, PSMB6, PTDSS1, PTGR3, PTMA, PTTG1, RAB3B, RADIL, RALBP1, RCCD1, RGS10, RP11-345J4.5, RPAIN, RPL14, RPL23, RPUSD4,
RRM2, RTL10, RTN1, RUVBL1, SCAMP1, SCARA5, SCARB1, SCCPDH, SCD, SDC1, SEPTIN11, SESTD1, SFXN1, SKP2, SLC37A4, SLC6A6, SLF1, SLIRP, SOD1, SOX12, SPC25, SPTSSA, SRI, SRPK1, STARD7,
STK25, STMN1, SUMO2, TAP2, TCOF1, TEDC1, THSD7A, TIMELESS, TMEM106B, TMPO, TMX4, TNFAIP8, TPD52, TSPAN3, TUBA1A, TUBA1B, TUBA1C, TUBB, TUBB2B, UBL4A, USP13, VRK2, WDFY2, WDR77, ZMYND8

Set: Profiling Glutamine-Depleted Replete H460 GSE159151 1
Study: GSE159151
